Dyn-B
Homo sapiens, Enrichr library LINCS L1000 Chem Pert Consensus Sigs

Set type: genes differentially expressed after treatment with a drug or compound
Resource: https://maayanlab.cloud/sigcom-lincs/#/Download

Up-regulated or higher (250):
OLFML3, TMEM14B, MT1G, MT2A, S100A8, ID4, KRT18, AGPAT1, NES, MYL6B, LAPTM4B, GBP1, GNAS, ALDH1A1, EBAG9, HOXA11, NCAM1, MYL1, DNASE1L3, LSM2, RNF7, HDDC2, CCL19, ENO2, PLAAT4,
ADAMTS1, SF3A2, THBD, CTSZ, TNC, SST, IGFBP4, PEX11A, BMI1, SCUBE2, FUCA1, CXCL9, CCR7, PLOD2, GBP2, IRF1, SOX17, IGFBP5, RUBCNL, ENO3, TGFBR2, MAMLD1, OPHN1, AQP3, TPSAB1,
ANP32E, SNX11, CD2, SMARCE1, NKG7, IDO1, TPM2, ARHGEF6, PPP1R3C, CPM, PSMB8, SERPINB6, TCL1A, GSTA1, COQ8A, ELL2, SELENOP, KRT13, SERPINH1, PLS1, PPP1R2, GMPS, COL1A1, APBB2, XRCC5,
CLU, MMP7, TNS3, GZMA, GOLT1B, RBL2, FAM162A, NPY1R, SNRPD2, TNNT1, CDH2, EMX2, NPC2, CEACAM1, EHD2, ANKHD1, SERPING1, CEP57, PRKRA, MT1H, CD40, CX3CL1, CDC20, MGST3, MT1X,
CRYBG1, SPINT2, SCNN1A, HOXA10, DIRAS3, HMGB3, RBP1, FBL, GNG11, KRT5, POLR2I, STC1, CHCHD2, VAV3, BAG2, TPD52L1, ANPEP, SLIRP, CES1, WASF2, NPY, MT1HL1, MT1E, DES, GREB1,
FCER1G, SERPINA1, LGALS1, HAT1, DCXR, IKZF1, KRT10, MBOAT7, GZMB, RRAS, ECM1, AGT, ACTC1, LEF1, ALCAM, CXCL10, COL3A1, RPL36, OLFM4, MAGEA6, SERPINI1, LSM5, CLMN, VWA1, IFITM2,
FXR1, SREBF1, PLAC8, PLSCR4, SORT1, GPR171, NDUFC1, CTDSP2, CAPNS1, COX17, TNFSF10, MSN, CFD, FXYD6, TFPI, ENPP2, FLNA, MSRB2, TNFRSF11B, S100A10, PLAUR, RAB11FIP2, BACE2, DKK1, PFN2,
IFITM3, CYP27B1, MT1F, IFITM1, MICALL1, NNMT, PITPNC1, COL1A2, COL4A5, TPSB2, YME1L1, ADIRF, CKB, CRYAB, PHLDA1, SMARCA1, PBX1, UBE2E3, STOM, TGIF1, NDUFA3, MYLK, GALNT3, HSPB6, PRKCQ,
F2RL1, PCP4, ZNF586, TBCB, CNN1, SCGB2A1, MMP12, CTSG, CAPG, SLC67A1, CYBRD1, CXCL13, KRT19, SERPINA3, SLC47A1, ADAMDEC1, TMEM47, TTN, S100A2, MED28, GNLY, METTL5, IL6ST, IGFBP6, SFRP1,
EPHX1, CNN2, SEPHS1, KLHL21, WIF1, IGFBP2, CD48, MT1M, BST2, MAGEA3, TGM2, PUF60, KANK2, PAX5, RBM42, SLC39A4, GLUD1, NCBP2, ADGRE5, TGFBR3, BDH2, CHEK2, NTS, ACTA1, FOLR1

Down-regulated or lower (246):
ARMCX1, VNN1, SPINK1, CDK17, CYFIP2, KYNU, BAALC, GUCY1A1, DAAM1, DSC1, NLGN4X, FEM1B, C5AR1, SOBP, SCG5, IFRD1, LYST, THBS2, PRKACB, MSMB, NR3C1, NFATC3, MICALL2, KCTD12, RAB9A,
PTGES, TUBB2A, MSLN, IFRD2, ICAM2, PFKL, TFR2, BPHL, ZNF423, TUBB2B, ZKSCAN1, ZMAT3, CHD1, TTF2, RACGAP1, THEMIS2, ARG1, GATM, COLEC12, CCL20, SHB, RHOB, FABP4, TNFSF4, ITGBL1,
ERG, OAT, SRPK2, PIP, INSM1, OPN3, ISOC1, IRAK3, HELLS, SIX1, MFAP5, ATP6V0D1, INAVA, NOX4, CENPU, ERAP1, PLK2, SAMD4A, TARBP1, STK10, CPT1A, SFRP4, MYH10, TMC5, ROBO1,
ZFYVE26, KDM3A, UNG, SULT1C2, WDR47, CLEC11A, STUB1, IFI44, OAS3, CTSK, STK17A, CADPS2, ACKR3, HSPA4L, IKBKE, SPON2, TMPRSS3, SLC38A1, NAV2, MUC5B, NCF2, GAS2, PIEZO2, VDAC1, IRS2,
HLA-DQA1, MACF1, WASHC4, ITGAM, CLINT1, STX3, OAS1, DSC3, LYPLA1, PIEZO1, RGS20, TRIM14, GDF15, CITED2, CTSA, STAP2, RABGGTB, CPS1, SLC38A2, CX3CR1, COL10A1, S100PBP, HOPX, HSPA8, HSPA1A,
BEX4, FILIP1L, PLPPR4, DHFR, DTL, MGLL, F5, CXCL2, PLEKHM1, VCAM1, PCNA, FEN1, IFNGR1, MGAT2, TOB1, TMEM255A, PRKAR2B, NUAK1, PCNX4, NCK1, FERMT1, EEF1A2, CAPN2, CHST1, MAVS,
DCLK1, RGS5, CD52, ADARB1, PI3, FAM13A, ZNF331, EPYC, CRNKL1, SYNJ2, PDLIM3, DEGS1, NAGK, IL20RA, NEDD4L, LYPD3, KLF6, MTUS1, GOLGA8H, GPR137B, CXCL3, OXA1L, NR2F2, TYMS, MAFB,
TMEM230, DYNC1LI2, DLD, CP, HBEGF, AKR1C3, THBS4, DMXL2, PHTF2, VPS13A, MREG, NVL, BHLHE41, RGCC, PLXNC1, LPCAT1, PRKCH, LAP3, EFNA1, COMP, SNRK, SERPINF1, CXCL8, CALML5, NFIB,
DOCK4, FBXW2, RAP2A, PDGFRL, IQSEC1, ADO, ACSL1, SEMA6A, RUNX1T1, HMGCS1, WIPI1, NOP56, DEPP1, MFHAS1, CYP1A1, MAF, DNTT, SOX9, MCOLN1, TCN1, RRM2, CXCL5, CSGALNACT1, INHBA, BTG1,
ASS1, CASP3, DDX3X, SLC16A6, ARHGEF10, FRMD4B, SIK1, CD93, ASPN, CLGN, NFAT5, LAMA3, GNPTAB, ENC1, PDZD2, ZNF91, SNCA, AHCYL2, S100P, DAPK1, CYTL1
